Organism: Homo sapiens
Source: Harmonizome dataset Tahoe Therapeutics Tahoe 100M Perturbation Atlas
Set type: drug perturbation
Association: gene-drug perturbation associations by differential expression of gene following drug perturbation
Measurement: gene expression by RNA-seq

Increased expression (100):
- AKAP12 (A-kinase anchoring protein 12)
- POTEF (POTE ankyrin domain family member F)
- CRIM1 (cysteine rich transmembrane BMP regulator 1)
- EFNA5 (ephrin A5)
- GPRC5A (G protein-coupled receptor class C group 5 member A)
- ERRFI1 (ERBB receptor feedback inhibitor 1)
- PABPC1 (poly(A) binding protein cytoplasmic 1)
- UACA (uveal autoantigen with coiled-coil domains and ankyrin repeats)
- HSP90B1 (heat shock protein 90 beta family member 1)
- PKM (pyruvate kinase M1/2)
- ZSWIM6 (zinc finger SWIM-type containing 6)
- GBE1 (1,4-alpha-glucan branching enzyme 1)
- PDE4D (phosphodiesterase 4D)
- FTH1 (ferritin heavy chain 1)
- HIVEP2 (HIVEP zinc finger 2)
- CXCL8 (C-X-C motif chemokine ligand 8)
- VMP1 (vacuole membrane protein 1)
- NPM1 (nucleophosmin 1)
- HERC4 (HECT and RLD domain containing E3 ubiquitin protein ligase 4)
- IGFBP3 (insulin like growth factor binding protein 3)
- ANXA1 (annexin A1)
- LDHA (lactate dehydrogenase A)
- PPP1R15A (protein phosphatase 1 regulatory subunit 15A)
- AXL (AXL receptor tyrosine kinase)
- HSP90AB1 (heat shock protein 90 alpha family class B member 1)
- VIM (vimentin)
- BIRC3 (baculoviral IAP repeat containing 3)
- CEMIP (cell migration inducing hyaluronidase 1)
- PLOD2 (procollagen-lysine,2-oxoglutarate 5-dioxygenase 2)
- ARIH1 (ariadne RBR E3 ubiquitin protein ligase 1)
- CD55 (CD55 molecule (Cromer blood group))
- RHCG (Rh family C glycoprotein)
- FAM107B (family with sequence similarity 107 member B)
- ELL2 (elongation factor for RNA polymerase II 2)
- AKAP13 (A-kinase anchoring protein 13)
- SMYD3 (SET and MYND domain containing 3)
- MCL1 (MCL1 apoptosis regulator, BCL2 family member)
- TBC1D8 (TBC1 domain family member 8)
- TOP2A (DNA topoisomerase II alpha)
- FNDC3B (fibronectin type III domain containing 3B)
- TNFAIP3 (TNF alpha induced protein 3)
- ZBTB20 (zinc finger and BTB domain containing 20)
- EPAS1 (endothelial PAS domain protein 1)
- SPTBN1 (spectrin beta, non-erythrocytic 1)
- KYNU (kynureninase)
- TANC2 (tetratricopeptide repeat, ankyrin repeat and coiled-coil containing 2)
- SOD2 (superoxide dismutase 2)
- NRIP1 (nuclear receptor interacting protein 1)
- RIMKLB (ribosomal modification protein rimK like family member B)
- MYO9A (myosin IXA)
- SAMD4A (sterile alpha motif domain containing 4A)
- IRAK2 (interleukin 1 receptor associated kinase 2)
- SEMA3C (semaphorin 3C)
- TGFBR1 (transforming growth factor beta receptor 1)
- PDLIM5 (PDZ and LIM domain 5)
- ARHGAP26 (Rho GTPase activating protein 26)
- SOS1 (SOS Ras/Rac guanine nucleotide exchange factor 1)
- EZR (ezrin)
- ATP2B1 (ATPase plasma membrane Ca2+ transporting 1)
- DST (dystonin)
- DSCAM (DS cell adhesion molecule)
- ASCC3 (activating signal cointegrator 1 complex subunit 3)
- GOLGB1 (golgin B1)
- FAT1 (FAT atypical cadherin 1)
- BPTF (bromodomain PHD finger transcription factor)
- SRRM2 (serine/arginine repetitive matrix 2)
- PCBP2 (poly(rC) binding protein 2)
- TAOK1 (TAO kinase 1)
- CCDC88A (coiled-coil and HOOK domain protein 88A)
- EXOC6B (exocyst complex component 6B)
- ZNF638 (zinc finger protein 638)
- SLC38A2 (solute carrier family 38 member 2)
- LIMCH1 (LIM and calponin homology domains 1)
- MYADM (myeloid associated differentiation marker)
- EEF1G (eukaryotic translation elongation factor 1 gamma)
- DSTN (destrin, actin depolymerizing factor)
- ZCCHC7 (zinc finger CCHC-type containing 7)
- NEDD4 (NEDD4 E3 ubiquitin protein ligase)
- AHNAK (AHNAK nucleoprotein)
- SET (SET nuclear proto-oncogene)
- PDZD8 (PDZ domain containing 8)
- DYNC1H1 (dynein cytoplasmic 1 heavy chain 1)
- RPS2 (ribosomal protein S2)
- HDGF (heparin binding growth factor)
- ETS1 (ETS proto-oncogene 1, transcription factor)
- HUWE1 (HECT, UBA and WWE domain containing E3 ubiquitin protein ligase 1)
- CA12 (carbonic anhydrase 12)
- PCM1 (pericentriolar material 1)
- TPM3 (tropomyosin 3)
- DSPP (dentin sialophosphoprotein)
- ZNF148 (zinc finger protein 148)
- RASAL2 (RAS protein activator like 2)
- HNRNPA1 (heterogeneous nuclear ribonucleoprotein A1)
- PICALM (phosphatidylinositol binding clathrin assembly protein)
- TMTC2 (transmembrane O-mannosyltransferase targeting cadherins 2)
- RAB10 (RAB10, member RAS oncogene family)
- STAT3 (signal transducer and activator of transcription 3)
- IPO7 (importin 7)
- RND3 (Rho family GTPase 3)
- FAM13A (family with sequence similarity 13 member A)

Decreased expression (100):
TMSB10, MT2A, NDRG1, MT1X, IGFBP4, SERPINE1, TM4SF1, CYP24A1, PDE10A, BASP1, TPT1, RNF213, RPS19, PAPPA, OSMR, ACTG1, EXT1, HSPA5, ACTN4, VCL, FTL, TNS3, RRBP1, NCOA7, ITGB1,
EIF4A1, STAT1, FGD6, RIN2, RPL23, TBC1D22A, DDX5, FLNA, S100A6, VEZT, PTMA, USP3, TPM1, KDM3A, AGFG1, PARP14, BMERB1, GPCPD1, NAMPT, PTPRJ, SEMA4B, TFPI, PTGS2, RPL35A, DGKD,
RPS21, NAP1L1, NUCKS1, ARL6IP1, RPL13A, ABCC3, CNOT2, CSGALNACT1, BMAL2, RPLP2, RPS24, RPL37A, TMSB4X, NECTIN2, HIF1A, RAP1B, AUTS2, STAT2, RAB27B, WSB1, PTPN12, RAI14, NPC1, GNAS, PRRC2C,
RPL36, NT5C2, PTPRF, DAPK1, RPL32, KIRREL3, ITGA3, RPL26, RPS3, KIAA1217, YBX3, SERPINB9, GNB1, NPEPPS, BRWD3, ATG7, GPC6, PDE7B, SLC25A37, GLIS3, SOS2, COXFA4L3, NRP1, SLC25A5, HNRNPL

Set: Berberine (chloride hydrate)_A549
Berberine (chloride hydrate) perturbation in A549 cell line (Tahoe Therapeutics)
